# CPC020 VCAP 24H-9-amino-1,2,3,4-tetrahydroacridine-10.0

Organism: Homo sapiens
Source: Enrichr library LINCS L1000 Chem Pert
Set type: genes differentially expressed after treatment with a drug or compound
Resource: https://clue.io/

Up-regulated or higher (55):
ACSBG1, CYP2R1, ATP2B1, ING1, ERG, PAFAH1B1, CIB2, NUP210, MRM1, ME2, IFNA2, DYNLL1, PROS1, ADCY9, ARHGEF3, ADH5, TRAPPC6A, AKR1C2, ALOX5AP, HEXA, FERMT2, BAIAP2, CLCN7, MARS1, INF2,
CCDC144A, KARS1, CEBPD, ATRX, CD84, PLS1, FN1, NPRL3, UBE2J1, ACKR4, APOC1, NOTCH1, SLCO5A1, ATN1, ATF7IP, GCLC, WWC2, KATNA1, EZH1, GPR161, CAPZB, CEP72, ARID5B, DNMT3L, B9D2,
CCNA2, ABCA6, COPS7B, KLF9, MFSD1

Down-regulated or lower (122):
- ANKRD36BP2 (ankyrin repeat domain 36B pseudogene 2)
- ARL1 (ARF like GTPase 1)
- AMH (anti-Mullerian hormone)
- COIL (coilin)
- CNOT4 (CCR4-NOT transcription complex subunit 4)
- BCL6 (BCL6 transcription repressor)
- IKBKE (inhibitor of nuclear factor kappa B kinase subunit epsilon)
- GK (glycerol kinase)
- PIP4K2B (phosphatidylinositol-5-phosphate 4-kinase type 2 beta)
- CHMP6 (charged multivesicular body protein 6)
- GABRG2 (gamma-aminobutyric acid type A receptor subunit gamma2)
- CDC42EP3 (CDC42 effector protein 3)
- SPTAN1 (spectrin alpha, non-erythrocytic 1)
- ACOT13 (acyl-CoA thioesterase 13)
- FOLH1 (folate hydrolase 1)
- ARHGEF40 (Rho guanine nucleotide exchange factor 40)
- ARF6 (ARF GTPase 6)
- CHIC2 (cysteine rich hydrophobic domain 2)
- PSMG1 (proteasome assembly chaperone 1)
- SHB (SH2 domain containing adaptor protein B)
- DEGS1 (delta 4-desaturase, sphingolipid 1)
- REEP5 (receptor accessory protein 5)
- KIF14 (kinesin family member 14)
- ZSCAN12 (zinc finger and SCAN domain containing 12)
- COA1 (cytochrome c oxidase assembly factor 1)
- TIMM17B (translocase of inner mitochondrial membrane 17B)
- CRYBB1 (crystallin beta B1)
- GUCY1A2 (guanylate cyclase 1 soluble subunit alpha 2)
- GABRR2 (gamma-aminobutyric acid type A receptor subunit rho2)
- IL1B (interleukin 1 beta)
- BTN3A1 (butyrophilin subfamily 3 member A1)
- CD86 (CD86 molecule)
- CES3 (carboxylesterase 3)
- CLK4 (CDC like kinase 4)
- COL5A1 (collagen type V alpha 1 chain)
- APPBP2 (amyloid beta precursor protein binding protein 2)
- SMNDC1 (survival motor neuron domain containing 1)
- GRK3 (G protein-coupled receptor kinase 3)
- PLEKHH3 (pleckstrin homology, MyTH4 and FERM domain containing H3)
- MYL9 (myosin light chain 9)
- C6orf62 (chromosome 6 open reading frame 62)
- CRISP3 (cysteine rich secretory protein 3)
- H2BC5 (H2B clustered histone 5)
- CD84 (CD84 molecule)
- CDKL5 (cyclin dependent kinase like 5)
- DLGAP1 (DLG associated protein 1)
- TFDP1 (transcription factor Dp-1)
- CRYZ (crystallin zeta)
- ABHD2 (abhydrolase domain containing 2, acylglycerol lipase)
- EED (embryonic ectoderm development)
- HSPA1A (heat shock protein family A (Hsp70) member 1A)
- FRAT2 (FRAT regulator of Wnt signaling pathway 2)
- CRK (CRK proto-oncogene, adaptor protein)
- CD55 (CD55 molecule (Cromer blood group))
- STAT5B (signal transducer and activator of transcription 5B)
- LINC00652 (long independently transcribed non-coding RNA 652)
- ATP5MJ (ATP synthase membrane subunit j)
- GFI1B (growth factor independent 1B transcriptional repressor)
- CHD3 (chromodomain helicase DNA binding protein 3)
- ZZEF1 (zinc finger ZZ-type and EF-hand domain containing 1)
- CAPZB (capping actin protein of muscle Z-line subunit beta)
- GDF2 (growth differentiation factor 2)
- HGF (hepatocyte growth factor)
- KDSR (3-ketodihydrosphingosine reductase)
- BCAP29 (B cell receptor associated protein 29)
- ECPAS (Ecm29 proteasome adaptor and scaffold)
- H2AC4 (H2A clustered histone 4)
- ADGRE3 (adhesion G protein-coupled receptor E3)
- CDKN2D (cyclin dependent kinase inhibitor 2D)
- HLA-DRA (major histocompatibility complex, class II, DR alpha)
- CD47 (CD47 molecule)
- SNHG20 (small nucleolar RNA host gene 20)
- ARMC8 (armadillo repeat containing 8)
- ZSCAN16 (zinc finger and SCAN domain containing 16)
- GMIP (GEM interacting protein)
- ATN1 (atrophin 1)
- ADAM5 (ADAM metallopeptidase domain 5 (pseudogene))
- DNAAF2 (dynein axonemal assembly factor 2)
- DOCK5 (dedicator of cytokinesis 5)
- ADI1 (acireductone dioxygenase 1)
- CRNN (cornulin)
- AMD1 (adenosylmethionine decarboxylase 1)
- DCAKD (dephospho-CoA kinase domain containing)
- FGFR2 (fibroblast growth factor receptor 2)
- EGFR (epidermal growth factor receptor)
- HNRNPC (heterogeneous nuclear ribonucleoprotein C)
- DUSP3 (dual specificity phosphatase 3)
- NUP133 (nucleoporin 133)
- RPL39L (ribosomal protein L39 like)
- CCNC (cyclin C)
- DENR (density regulated re-initiation and release factor)
- TGFBR2 (transforming growth factor beta receptor 2)
- ARHGAP26 (Rho GTPase activating protein 26)
- HAUS6 (HAUS augmin like complex subunit 6)
- ANO10 (anoctamin 10)
- GNPDA1 (glucosamine-6-phosphate deaminase 1)
- CIAO3 (cytosolic iron-sulfur assembly component 3)
- LAGE3 (L antigen family member 3)
- CAPN2 (calpain 2)
- GTPBP4 (GTP binding protein 4)
- INPP5B (inositol polyphosphate-5-phosphatase B)
- ANKRD2 (ankyrin repeat domain 2)
- H2AC8 (H2A clustered histone 8)
- ATP6V1D (ATPase H+ transporting V1 subunit D)
- ASTN1 (astrotactin 1)
- TRAPPC13 (trafficking protein particle complex subunit 13)
- GPATCH3 (G-patch domain containing 3)
- KIFBP (kinesin family binding protein)
- PSME2 (proteasome activator subunit 2)
- ANGPTL4 (angiopoietin like 4)
- PRR5 (proline rich 5)
- ZC2HC1C (zinc finger C2HC-type containing 1C)
- AKT1 (AKT serine/threonine kinase 1)
- GPX7 (glutathione peroxidase 7)
- SNCA (synuclein alpha)
- ZYX (zyxin)
- COBLL1 (cordon-bleu WH2 repeat protein like 1)
- EID1 (EP300 interacting inhibitor of differentiation 1)
- CDC16 (cell division cycle 16)
- ADSS2 (adenylosuccinate synthase 2)
- PAFAH1B3 (platelet activating factor acetylhydrolase 1b catalytic subunit 3)
- JMJD6 (jumonji domain containing 6, arginine demethylase and lysine hydroxylase)
